Organism: Homo sapiens
Source: Enrichr library LINCS L1000 Chem Pert Consensus Sigs
Set type: genes differentially expressed after treatment with a drug or compound
Resource: https://maayanlab.cloud/sigcom-lincs/#/Download

Up-regulated or higher (245):
A2M, ACP5, ACTR2, AHSP, AK5, ALAD, ALOX5, ANK2, ANPEP, AREG, ARG1, ARHGAP6, ARHGDIB, ARL6IP1, ATG3, ATP1A2, ATP1B3, ATP2A3, ATP5PD, ATP6V0B, ATP6V0D1, BCL2A1, BEX4, BID, BIRC3,
CA2, CA4, CALD1, CAPN3, CCNA2, CCNB1, CCNB2, CCNI, CCR7, CD177, CD200, CD40, CD52, CD93, CDC20, CDC42, CDH1, CDS1, CEACAM1, CEACAM6, CEACAM7, CEACAM8, CHFR, CHGB, CHI3L1,
CIAPIN1, CLC, CLCA4, CLDN8, CLIC5, COL14A1, COL15A1, COQ2, CPB1, CPM, CPOX, CTSZ, CWH43, CXCL12, CXCL8, DCK, DCTD, DEFA4, DLD, DPP4, EFEMP1, EGR2, EGR3, EIF3J, ELOVL1,
ELOVL6, ENPP2, ERAP2, F3, FABP1, FABP5, FAM120A, FGFBP1, FOXF1, FRZB, G0S2, G3BP1, G3BP2, GATM, GGH, GLRX3, GNPTAB, GOLT1B, GPM6B, GPRASP1, GRB14, GREB1, GREM1, GRIA2, GSPT2,
GULP1, HADH, HBD, HBEGF, HIGD1A, HNRNPA0, HOXC6, HSD11B2, IARS2, ICAM1, ID3, IGFBP5, ISOC1, IVNS1ABP, JCHAIN, JPT1, KIT, KPNA2, LEF1, LTB, LTF, LXN, MAF, MAL, MAN2B1,
MAP2K6, MATN2, MDK, MED28, MEIS2, MGP, MICU2, MMP12, MMP9, MOXD1, MPO, MPPED2, MPZL2, MRPL15, MT1F, MUC4, NANS, NASP, NEK2, NFATC3, NID1, NR3C2, NR4A1, NR4A3, NRP1,
OLFM4, ORM1, PARM1, PCP4, PDE4B, PDIA3, PEG10, PEG3, PHLDA1, PKIA, PLA2G12A, PLA2G2A, PLAT, PLBD1, PLN, PLP1, PLVAP, POLE3, PPP1R16B, PPP2R3C, PPP3CA, PRDX2, PRG2, PRPF4, PSMC3,
PTGER2, PTPRE, RAP1A, RAP1GDS1, RBP1, RCAN1, RGCC, RGS1, RGS10, RHCG, RHOBTB3, RPS6KA2, RRM1, RTN1, S100P, SCG5, SCNN1A, SCUBE2, SDHD, SEC23A, SEL1L, SEMA6A, SERINC5, SERPINA1, SERPINA3,
SERPINB9, SET, SFRP1, SIDT1, SLC26A4, SLC27A3, SLC35A5, SLC43A3, SLC4A1, SMC2, SOCS2, SPINK1, SPINK5, SPOCK2, SRGN, STEAP1B, STIMATE, STOM, SUSD4, TACSTD2, TCF21, TCN1, TFPI2, TGFBR2, TIGAR,
TM4SF1, TMC6, TMEM165, TNFRSF21, TUBG1, TYRO3, TYRP1, UBE2E1, UGT2B17, UMOD, UQCRC2, UQCRFS1, WDR26, WTAP, XPO7, ZDHHC17, ZDHHC6, ZFPM2, ZG16, ZNF207

Down-regulated or lower (246):
CADM1, GSDME, KRT19, GAS6, AKT1, TLR4, SERPING1, PROM1, VEGFA, PIK3CA, EZR, CES1, IFI44L, SCD, SYBU, LGR5, ITPR3, SLCO4A1, SYNM, SPTBN1, PCDH17, TNFSF10, YBX3, LIMCH1, HERC5,
NUPR1, MAP7, PERP, CX3CR1, ZNF91, ME1, B4GALT5, CENPB, KIF5C, CYBB, TRIB2, WBP2, ASAP2, NTS, TCTA, FLOT1, EPYC, CLEC3B, APOL1, DDIT4, SLC6A6, RIN2, TDO2, TWIST1, ZKSCAN1,
CHN1, FTH1, ADAM9, SOX9, TPD52, SCGB2A1, HOXB7, NBPF10, ASPH, SS18L1, USP18, MEIS1, LRRC15, CD163, GSAP, CSRP2, LDLR, STAT2, SLC1A3, MYB, PFN2, BCL2L1, MIS18BP1, IFIT1, SCARB2,
TNNT1, CCDC88A, HACD3, IRF9, TLR2, TPST2, VPS72, KIAA0040, SPINK2, OSBPL3, KIF3B, GLUD1, CD72, SCGB1A1, FNDC3B, PIP, ANXA4, CNPY3, CST1, ALDH1A1, GADD45B, RND3, STK26, PTK7, NPAS2,
SFN, BTG1, STX16, PLD3, TP53BP2, PSD4, PPA1, HNRNPL, NOTCH2NLA, IFI27, ADAM28, DSP, RHOH, SMAD3, KRT7, AKR1C1, ISG15, NKX3-1, LGALS4, PLCB3, IFIH1, DEPP1, FKBP9, ZNF395, ANKRD36,
AKR1C2, AAMDC, COL11A1, AMIGO2, IDO1, ANXA1, XAF1, BIK, PLAAT3, SQSTM1, GSTT1, COG7, MRPS16, ITGB5, CP, CSNK1E, B4GALT1, OAS1, ITGA3, EIF2S3, NPIPB3, CLU, MCTP1, CD84, PYGB,
RUNX1, PMM2, HMGCS1, NRCAM, PBXIP1, DNASE2, ZBTB38, DDIT3, PNMA2, CASP2, SCGB2A2, HNMT, PLPP2, PXDC1, DKK1, CGA, SELENOP, NXN, TMPRSS3, GRB7, RHOB, NNMT, ABLIM1, AMACR, PGAP3,
TSKU, IKZF1, LAPTM4B, CD14, TIMM22, CDH11, SSR3, PECR, SAMD4A, TUFT1, SAT1, MKNK1, TXNRD1, SRD5A1, YTHDF1, GZMA, DNAL4, IGFBP1, MYO6, TNFRSF11B, IFIT2, CDC25B, METTL5, SOWAHC, IFI6,
KRT23, CAPN2, G6PD, HOMER3, CFH, TCEAL9, GATA6, STK39, AKR1C3, GTF2IRD1, TXNIP, TMSB15A, EIF5A, AKAP9, GSR, VNN1, TSPAN3, TPD52L1, GLUL, CAPRIN2, MFAP5, BECN1, IL6R, MBP, DYNLRB1,
P4HA1, LARP4, PTHLH, DNTTIP2, GDF15, SLC25A1, DLX5, MMP10, SPAG6, PSMA7, GPX2, AHNAK2, SERPINB2, ENO2, ITGB4, PTN, BCAS4, STX1A, SLC38A1, SIX2, KBTBD2

Gene list: SA-427228
